# Pravastatin (sodium)_LS 180

Organism: Homo sapiens
Source: Harmonizome dataset Tahoe Therapeutics Tahoe 100M Perturbation Atlas
Set type: drug perturbation
Association: gene-drug perturbation associations by differential expression of gene following drug perturbation
Measurement: gene expression by RNA-seq

Pravastatin (sodium) perturbation in LS 180 cell line (Tahoe Therapeutics)

Increased expression (100):
- RPS6 (ribosomal protein S6)
- GOLGA4 (golgin A4)
- EREG (epiregulin)
- RPS12 (ribosomal protein S12)
- AKAP9 (A-kinase anchoring protein 9)
- KIF5B (kinesin family member 5B)
- HSP90AB1 (heat shock protein 90 alpha family class B member 1)
- RPL37A (ribosomal protein L37a)
- RPS8 (ribosomal protein S8)
- RNF145 (ring finger protein 145)
- HSD17B12 (hydroxysteroid 17-beta dehydrogenase 12)
- BTBD9 (BTB domain containing 9)
- ZFAND3 (zinc finger AN1-type containing 3)
- MBNL2 (muscleblind like splicing regulator 2)
- DSCAM (DS cell adhesion molecule)
- BIRC6 (baculoviral IAP repeat containing 6)
- P4HA1 (prolyl 4-hydroxylase subunit alpha 1)
- TNS4 (tensin 4)
- GFPT1 (glutamine--fructose-6-phosphate transaminase 1)
- GCC2 (GRIP and coiled-coil domain containing 2)
- ESYT2 (extended synaptotagmin 2)
- EIF3A (eukaryotic translation initiation factor 3 subunit A)
- TTC3 (tetratricopeptide repeat domain 3)
- FBXW7 (F-box and WD repeat domain containing 7)
- MDM2 (MDM2 proto-oncogene)
- MUC6 (mucin 6, oligomeric mucus/gel-forming (gene/pseudogene))
- CD46 (CD46 molecule)
- OGA (O-GlcNAcase)
- FLNB (filamin B)
- SCD (stearoyl-CoA desaturase)
- TAF1D (TATA-box binding protein associated factor, RNA polymerase I subunit D)
- SEC31A (SEC31 homolog A, COPII component)
- NCOR1 (nuclear receptor corepressor 1)
- S100P (S100 calcium binding protein P)
- GBE1 (1,4-alpha-glucan branching enzyme 1)
- RPS3 (ribosomal protein S3)
- NPM1 (nucleophosmin 1)
- RAB3GAP1 (RAB3 GTPase activating protein catalytic subunit 1)
- TOP1 (DNA topoisomerase I)
- KMT2C (lysine methyltransferase 2C)
- HSPD1 (heat shock protein family D (Hsp60) member 1)
- GPRC5A (G protein-coupled receptor class C group 5 member A)
- RNF43 (ring finger protein 43)
- DDIT4 (DNA damage inducible transcript 4)
- ANKRD11 (ankyrin repeat domain 11)
- LMO7 (LIM domain 7)
- TNKS (tankyrase)
- YTHDC1 (YTH N6-methyladenosine RNA binding protein C1)
- FAM13A (family with sequence similarity 13 member A)
- ZFC3H1 (zinc finger C3H1-type containing)
- MBD5 (methyl-CpG binding domain protein 5)
- AREG (amphiregulin)
- PTEN (phosphatase and tensin homolog)
- LRRFIP1 (LRR binding FLII interacting protein 1)
- ANKRD17 (ankyrin repeat domain 17)
- PRRC2C (proline rich coiled-coil 2C)
- ESRP1 (epithelial splicing regulatory protein 1)
- LIMA1 (LIM domain and actin binding 1)
- RPS17 (ribosomal protein S17)
- KTN1 (kinectin 1)
- ARHGAP5 (Rho GTPase activating protein 5)
- MCTP2 (multiple C2 and transmembrane domain containing 2)
- RPL26 (ribosomal protein L26)
- GOLGB1 (golgin B1)
- SRRM2 (serine/arginine repetitive matrix 2)
- MACF1 (microtubule actin crosslinking factor 1)
- SLK (STE20 like kinase)
- PTMA (prothymosin alpha)
- PICALM (phosphatidylinositol binding clathrin assembly protein)
- EIF3E (eukaryotic translation initiation factor 3 subunit E)
- THOC2 (THO complex subunit 2)
- ITGA6 (integrin subunit alpha 6)
- TMF1 (TATA element modulatory factor 1)
- PRELID2 (PRELI domain containing 2)
- CTBP2 (C-terminal binding protein 2)
- TNFRSF10B (TNF receptor superfamily member 10b)
- NEBL (nebulette)
- NAP1L1 (nucleosome assembly protein 1 like 1)
- VEGFA (vascular endothelial growth factor A)
- NKTR (natural killer cell triggering receptor)
- KDM2A (lysine demethylase 2A)
- UBR2 (ubiquitin protein ligase E3 component n-recognin 2)
- RTN4 (reticulon 4)
- SRRM1 (serine and arginine repetitive matrix 1)
- ANXA1 (annexin A1)
- RERE (arginine-glutamic acid dipeptide repeats)
- RPL9 (ribosomal protein L9)
- MTHFD2 (methylenetetrahydrofolate dehydrogenase (NADP+ dependent) 2, methenyltetrahydrofolate cyclohydrolase)
- GARS1 (glycyl-tRNA synthetase 1)
- BAIAP2L1 (BAR/IMD domain containing adaptor protein 2 like 1)
- FDPS (farnesyl diphosphate synthase)
- GSK3B (glycogen synthase kinase 3 beta)
- RSF1 (remodeling and spacing factor 1)
- BNIP3L (BCL2 interacting protein 3 like)
- CTNNA1 (catenin alpha 1)
- GDF15 (growth differentiation factor 15)
- RBPJ (recombination signal binding protein for immunoglobulin kappa J region)
- GPBP1 (GC-rich promoter binding protein 1)
- SOS1 (SOS Ras/Rac guanine nucleotide exchange factor 1)
- TRIM2 (tripartite motif containing 2)

Decreased expression (100):
- GAPDH (glyceraldehyde-3-phosphate dehydrogenase)
- HSP90B1 (heat shock protein 90 beta family member 1)
- CD55 (CD55 molecule (Cromer blood group))
- LOC112694756 (uncharaterized LOC112694756)
- HSPA5 (heat shock protein family A (Hsp70) member 5)
- MT2A (metallothionein 2A)
- SLC12A2 (solute carrier family 12 member 2)
- MUC5AC (mucin 5AC, oligomeric mucus/gel-forming)
- FTH1 (ferritin heavy chain 1)
- MYO1E (myosin IE)
- NALF1 (NALCN channel auxiliary factor 1)
- PHLDA1 (pleckstrin homology like domain family A member 1)
- PGK1 (phosphoglycerate kinase 1)
- VCL (vinculin)
- ACTG1 (actin gamma 1)
- PDE4D (phosphodiesterase 4D)
- KRT19 (keratin 19)
- HMGA1 (high mobility group AT-hook 1)
- CALR (calreticulin)
- SPTBN1 (spectrin beta, non-erythrocytic 1)
- LAMA4 (laminin subunit alpha 4)
- EGR1 (early growth response 1)
- PDIA4 (protein disulfide isomerase family A member 4)
- RPL12 (ribosomal protein L12)
- ITGB1 (integrin subunit beta 1)
- MUC17 (mucin 17, cell surface associated)
- ABLIM1 (actin binding LIM protein 1)
- PIGR (polymeric immunoglobulin receptor)
- H1-0 (H1.0 linker histone)
- PDIA3 (protein disulfide isomerase family A member 3)
- FHIT (fragile histidine triad diadenosine triphosphatase)
- SLC35F3 (solute carrier family 35 member F3)
- NDRG1 (N-myc downstream regulated 1)
- HMGB1 (high mobility group box 1)
- ANXA2 (annexin A2)
- IMMP2L (inner mitochondrial membrane peptidase subunit 2)
- MT1E (metallothionein 1E)
- MT1X (metallothionein 1X)
- ACTN4 (actinin alpha 4)
- GRIN2B (glutamate ionotropic receptor NMDA type subunit 2B)
- BCAT1 (branched chain amino acid transaminase 1)
- ENO1 (enolase 1)
- TUBB4B (tubulin beta 4B class IVb)
- GSTP1 (glutathione S-transferase pi 1)
- P4HB (prolyl 4-hydroxylase subunit beta)
- RPS15 (ribosomal protein S15)
- NPSR1 (neuropeptide S receptor 1)
- CCND1 (cyclin D1)
- SETX (senataxin)
- FTL (ferritin light chain)
- P4HA2 (prolyl 4-hydroxylase subunit alpha 2)
- TUBB (tubulin beta class I)
- GREB1L (GREB1 like retinoic acid receptor coactivator)
- SPINT2 (serine peptidase inhibitor, Kunitz type 2)
- PDLIM5 (PDZ and LIM domain 5)
- RPLP0 (ribosomal protein lateral stalk subunit P0)
- BSG (basigin (Ok blood group))
- B4GALNT3 (beta-1,4-N-acetyl-galactosaminyltransferase 3)
- DDX5 (DEAD-box helicase 5)
- PRKDC (protein kinase, DNA-activated, catalytic subunit)
- INPP4B (inositol polyphosphate-4-phosphatase type II B)
- RPL35 (ribosomal protein L35)
- PPIB (peptidylprolyl isomerase B)
- CLOCK (clock circadian regulator)
- LOC102724023 (glutamine amidotransferase class 1 domain containing 3B)
- RAD51B (RAD51 paralog B)
- F3 (coagulation factor III, tissue factor)
- TUBA1B (tubulin alpha 1b)
- SAMD5 (sterile alpha motif domain containing 5)
- RPL32 (ribosomal protein L32)
- ERO1A (endoplasmic reticulum oxidoreductase 1 alpha)
- ISG15 (ISG15 ubiquitin like modifier)
- ARF1 (ARF GTPase 1)
- HMGB2 (high mobility group box 2)
- PABPC1 (poly(A) binding protein cytoplasmic 1)
- RPS11 (ribosomal protein S11)
- SAMD12 (sterile alpha motif domain containing 12)
- CALM3 (calmodulin 3)
- FOXP1 (forkhead box P1)
- DIAPH3 (diaphanous related formin 3)
- PCNX2 (pecanex 2)
- RPLP1 (ribosomal protein lateral stalk subunit P1)
- CALM1 (calmodulin 1)
- TFRC (transferrin receptor)
- RYBP (RING1 and YY1 binding protein)
- FN1 (fibronectin 1)
- TMSB10 (thymosin beta 10)
- NAMPT (nicotinamide phosphoribosyltransferase)
- RESF1 (retroelement silencing factor 1)
- ZFP36L2 (ZFP36 like 2 zinc finger CCCH-type)
- RHOA (ras homolog family member A)
- GNB1 (G protein subunit beta 1)
- RPL8 (ribosomal protein L8)
- CD44 (CD44 molecule (IN blood group))
- ECT2 (epithelial cell transforming 2)
- SMYD3 (SET and MYND domain containing 3)
- EGFR (epidermal growth factor receptor)
- PSD3 (pleckstrin and Sec7 domain containing 3)
- POTEF (POTE ankyrin domain family member F)
- RPS10 (ribosomal protein S10)
